Gene list: CPC003 HA1E 6H-cct 018159-10.0
Species: Homo sapiens
Database: Enrichr library LINCS L1000 Chem Pert
Set type: genes differentially expressed after treatment with a drug or compound
Resource: https://clue.io/

Up-regulated or higher (120):
ABCC6 ABHD6 ACD AFF1 AGK AKAP8L ANAPC5 ANXA2P1 ANXA2P2 APEH ASRGL1 ATP2B2 ATP6V0A2 BNIP3 C2CD5 CBLB CCKBR CDH3 CEBPZ CEP104 CEP76 COX7A2 CPD CPOX CYP2E1
DECR2 DHX38 DICER1 DUSP7 DVL1 ECD ETF1 FBXO9 HMBS HSP90B1 HSPH1 HTR3A IFT122 IFT81 IGFBP1 IGHM IL12A IL17RC IL6ST IMPG1 INO80B INTS9 IRF1 ITCH ITGA2B
ITGA4 ITGB1BP2 KCND3 KDELR2 KERA KLHL26 KRT4 L1CAM LGR4 LHCGR LMO4 LMX1B LOC145678 MACF1 MAPT MELK MFNG MOG MPZL1 MTERF4 NCR1 NFIB NPAS2 NPDC1 NPEPL1
NPRL3 NPTN NR4A1 NR4A3 NRP1 NRP2 OGT OSBPL7 PHGDH PI3 PIP4K2A PKLR POLR2I PPIA PPIC PPP1CA PRNP PRR16 PRSS23 PSD4 PSG3 RASA1 RFX1 RTN3 SIGLEC8
SPICE1 SYNRG TADA3 TAF6 TAPBPL TAX1BP1 TCF12 TGM2 TGM3 TJAP1 TM9SF1 TRAM2 TXNRD1 WASHC3 WFDC8 ZBTB24 ZNF451 ZNF586 ZNF821 ZNF83

Down-regulated or lower (106):
ABCF3 ABHD5 ACSBG1 ADAR ADCY2 ADM ADRB3 AKAP13 AKR1C1 AOX1 AP1M2 AP3D1 APC2 APOC2 ARHGAP15 ARHGAP25 ARID5B ARPP19 ASGR1 ATP4A ATP6V0A2 B4GALT7 BABAM2 BAX BCAT1
BCL7A BMP2K BNC1 BRD4 BTC BUB1 CA12 CACFD1 CALU CARMIL1 CASP3 CCDC181 CCL11 CCL5 CFLAR CHD7 CHRNA3 CHRNG CIB2 CLDN18 COBLL1 COL8A1 CPN2 CPS1 CREBBP
CRISP1 CRYZL1 CSH1 CSN1S1 CTNND1 DBR1 DCAF8 DCT DDR1 DEPDC1 DEPDC5 DLGAP4 DND1 DRAP1 EDN2 EED EGR4 EHMT1 EIF2S2 ELOC EPS8L2 ESS2 FOXI1 GHRHR GLP2R
GOLGB1 GOLPH3 GORASP2 GTF2E2 GUCY1B1 GZMA HEATR1 HEBP1 HLA-DMA IL21R INTS3 ISL1 KDELR2 NFE2L2 NIPSNAP1 NOSIP NUP133 PSMD9 QTMAN RAE1 RALA REX1BD RPP38 RRN3 SDHB
SH3BP5 SLC2A6 SLC35F6 TMCO1 VCAN ZMIZ1
